GSE125403 3 V 6 VENETOCLAX HUMAN
Homo sapiens, Enrichr library RummaGEO DrugPerturbations 2025

Study: GSE125403
Set type: genes differentially expressed after treatment with a drug or compound
Resource: https://rummageo.com/

Up-regulated or higher (706):
CCND2 RPL4 RNF41 MSRA MRPL3 NAXD TCF19 CARS1 IFRD1 NXPH4 PPA1 TSEN15 NUDT8 BOLA2-SMG1P6 KCTD15 COG2 IL17D PCM1 NLRP12 RPS3 HRK RPL19 TIMM50 RPLP2 ADSL
BAG1 GGCT HNRNPA0 DDIT4 MYL10 MLST8 SSB VSIG2 NGRN RPL29 RPL32 RPL10A HINT1 DESI2 RPL6 EIF3L MAFG GCC1 DKC1 ZBTB24 WDR19 LSM8 RSU1 EIF2D SHMT2
RPLP0 SETD7 SPECC1L EIF2S2 CHAC1 POLR1E FLAD1 RACK1 BEND6 PSMB7 NRL HEATR6 NOB1 SLC47A2 GRB10 RWDD4 RTRAF RAD23A ZBTB32 SFXN4 PSAT1 XPO5 ERAP1 RGMB YWHAE
TIMM10B UBIAD1 DDX49 OGFOD1 RAN MBLAC2 CNPY2 ASS1 BUD31 GTF2H3 NACA ATP1A3 ATF3 SLC31A1 ISM1 SNX6 YARS1 SLC25A4 EIF4A2 LARGE1 EIF3D SELENOF RPL12 ATIC ALDH1L2
TOMM20 GALNT1 EIF1 PTCD2 MAGOHB GGNBP2 EIF2AK2 ARHGAP5 ARFGAP2 SARS1 LETMD1 SLC7A2 USP18 MRPL48 ZNF740 SLC39A9 DRC8 GDF6 PUM3 CYP20A1 HERC6 GMDS NOP53 RPS27 HERC5
BASP1 ABRAXAS1 POGLUT3 PCDHA6 SESN2 BTN3A3 RPL22L1 ZNF516 DRD5 AATF SERPINF1 RPL7 CDC45 RBCK1 RTN3 ABHD12 SLC25A6 CARS2 SLC3A2 ATF4 RELL2 CAMTA2 TMEM45B AHCYL1 PPIE
DHX35 TMEM167B PFDN4 TLN2 NPIPA9 ZNF410 SCCPDH TCEA3 RPL21 PABPC4 ACTR8 MSH5 MKRN2 CEP120 ARHGAP6 NVL RBM8A THUMPD1 EEF1D ASMTL STC2 RPS14 FARSB SLX9 EXOSC8
TTC19 KSR1 RPL8 SPNS3 NEXN ANAPC16 TIMM44 HINT2 THOC5 UBB RPL41 MRPS15 ZFTA POLR3C HAUS1 ZNF322 GSR CCT8 TPT1 ARPC5L GPT2 SORD PHGDH TP53RK EIF4EBP1
PSMA1 VDAC2 MRPS10 ADAT1 PMAIP1 VEGFA TIMM9 PUS1 TXNRD1 SH3KBP1 DRC4 SINHCAF SIKE1 SUV39H2 ABCD4 NFX1 JAG1 PRDX5 CST7 XXYLT1 ANKRD40 TCEA1 ZNF521 NFE2L1 DHODH
UBTD2 PSMG1 NR3C1 PCGF1 SLC1A5 SLC6A9 CDCA7 EXOSC1 IRF9 VLDLR FOXP4 EIF3M IMP4 RBBP8 GARS1 HSD17B12 RPL35 RPL17-C18orf32 YBX1 BCAT1 MIX23 PRELID3B TES PNO1 WDR36
SLC25A21 CCDC71L SRD5A3 WDR12 FAM216A MRPL13 TTC39B SLC39A14 EDEM1 RPL23A WARS1 TPD52 CECR2 RPL14 RPS12 NAT10 DDX50 RAB6A CSDE1 SERPINB6 KCNG1 CNDP2 SLC10A2 ARTN CCDC174
RAB28 RRP9 NT5M MARS1 TARS1 NIBAN1 SEPTIN11 CBX5 RPS28 PKD1 KIF21B DCTD RNF187 STOX2 GDAP1 SNU13 NSMF MSANTD2 RPL23 RPS19 AP3M2 RPL27 RUBCN WNT10B MRPL10
RPL37 LZTS1 MTRR RPS17 ZFAND2A MORN4 COXFA4L2 RPS27A CEBPG RPL38 TMEM231 ZCCHC10 RPL22 PRPF19 PNPT1 PABPC1 LRPPRC AIRIM NPM1 GDF15 ZNF277 NDUFAF2 IPO5 HOMER1 POLR3B
KDM4A YBX3 AVEN SEC14L3 COPS3 GTF3A OTUD6B C10orf88 SERBP1 PTDSS1 KDM7A DDX1 DLGAP3 NDUFAF6 AKR1B1 GUF1 PAG1 RPS13 MRPL58 BEND7 AP3M1 RPS6 ARHGEF3 FERMT1 IGF2BP3
NSMCE1 DDX42 RPS8 MTHFD1L RPL15 ZFAND1 GLB1L2 GRID1 PYCR1 PHKA1 SLC19A1 GHITM RMND5A CCZ1B RSAD2 RPL31 SLC27A2 FBL PCBD2 CHCHD2 RPS18 RPSA FAH RPS21 FAM204A
WDR74 CENPH RBMX JDP2 ABHD14B SLC38A1 TMEM268 SLC1A4 ISL2 RPL11 RPS7 STK39 XPOT FYN PPM1M TXNDC5 DNASE2 DDX19B NFKBIL1 SCFD1 COX7A2L ZNF689 A2ML1 DTL NSMAF
MRPL45 ERCC8 GEMIN5 PITHD1 PCBP2 DPH5 RAB3GAP1 RPP40 SLC25A37 ALKBH3 ZNF33B PTER PITPNB PA2G4 ASNS GNL3L RPS6KA2 CEBPB LOC102724560 PLRG1 IFIT3 NMT2 ZNF473 CSNK1A1 RCN1
SENP6 TJAP1 EIF3C TFR2 SLC7A11 MSI2 RPL36 NLE1 APOL6 TXN2 NOL7 CXCL11 ZPR1 KATNB1 RNF157 AARS1 PAICS ZBED3 ZNF33A LPAR3 TSHZ2 HNRNPA1 CDK4 RPS5 STX16
EEF1B2 RPLP1 AGK RNF138 HIGD1A PRIM1 FBXL13 RPS15A RPS10 TUBE1 CDK5RAP1 NKIRAS2 PARP3 INHBE RPS2 C3orf80 VWA8 BRD2 KARS1 IQCB1 ZNF519 RPL34 CDON TBCEL-TECTA RPL3
UNG SEPHS1 SSBP2 NOL6 SPOCK1 SLC25A15 EIF3E THG1L CCNB1IP1 TATDN3 LPGAT1 RPL36A IL12RB1 GTF2IRD1 MTHFD2 LPO GYPC HSPA9 SDHB ANAPC1 PTPN13 SARS2 RTL10 PSPH NCOA7
ULBP1 GRPEL2 BABAM2 DNAJC1 MRPL30 MRPS27 BTF3L4 TRMT11 ACACB CCDC59 LDHB PRMT3 SSRP1 TMEM18 EIF2S3 NUTM2D MRPL11 UCHL3 GLRX2 RPL5 CSTA PMPCB KCTD13 USP40 RNF212
ORM2 GOLT1A SPMIP4 NEMP2 CCT7 RHOA DNAJC10 MRPS18B CENPV PPM1E SCAF1 EIF5 SNTB1 SLC6A12 RPL26 PYGL CHD1L SELENOW LYRM4 ABCE1 TIMD4 ABCC4 FXYD5 CD48 RPS23
POLR1D RPF2 ASCC1 ITPRIP PCK2 ORM1 STX17 PCDHB16 EIF4B COLGALT2 C20orf96 RPS29 TATDN1 LARS1 TSTD2 EIF3F DST NR2C1 MCFD2 LRATD2 ORMDL1 FAM234A SSBP1 SMDT1 HDDC2
ABI2 DPYSL3 IFIT2 SLC43A1 SOCS4 CMPK2 POFUT1 MDM4 UTP4 RSL24D1 RPL30 RXYLT1 ADAM9 DENR RRP12 TMEM123 EIF2A EIF3H CCDC138 ANKRD7 ECPAS ANKEF1 SPTB TRIM41 RPUSD4
PDCD7 RPS20 HOXA9 RPL37A LRRC8D OASL DNM1 BFAR THOC7 CBX4 RPL18A EEF1G RAB11FIP2 RBM18 MAPK12 MCCC1 PDCD2 RNF103-CHMP3 IFIT1 CEP20 CXCL10 EIF3J RPS3A S100P OXCT1
IARS1 RPL13A MAN1C1 RPS9 NPM3 MICAL1 ERGIC1 ALPK2 PRNP KDSR CNIH1 GPHRB AHCY MCUR1 PDSS1 SET NAP1L1 CYP2R1 SMARCE1 RPS25 ZNF16 CFAP418 RPL18 MRPS30 AGA
RPL7A IDO1 H2AC12 BATF3 OLA1 NAMPT SIAH1 GLI1 RPS16 ATP8B2 PPDPF C12orf57 SLC7A5 SCN4A MCM6 CSNK2A2 ACBD6 EPRS1 IFI44 SRMS PLD6 RPL35A RPS4X RPL9 BCS1L
AMMECR1L LIAS CYP4V2 ANGEL2 PITPNC1 CNBP HAX1 LONP1 EPB41L3 PRR3 BLMH ADM2 CTPS1 COPS6 DYM ZC3H8 QRSL1 PARP12 PHB2 RPS4Y1 DCAF13 EEF2 HAPLN4 WDR35 DARS1
SNRNP27 MED12 NOLC1 EIF1AY SERPINH1 UBXN2B

Down-regulated or lower (594):
CLTC NHERF1 CLINT1 HOOK2 PJA2 ERLIN1 MANF TUBA4A MKNK1 BLTP2 OXTR SIPA1 PNRC1 LGR4 CSF3R NREP SUN2 CCSER2 POTEF BTG2 ATP2B4 KYNU ILK SWAP70 HRH2
TIAM1 BAHCC1 HSD3B7 HCST MCEMP1 SMIM44 CCM2 USP12 HSH2D URAD ACSL4 IPCEF1 PPY KDM3A KCNH8 GATA2 TREM1 SAMTOR DCAF6 SH3TC2 COLGALT1 GNPDA1 TIFA CD53 CPNE3
PLIN2 UBE2Q2 CCNB1 RLF CCDC117 SLC38A10 S100A10 RBM47 CD59 ACYP1 GRAMD1B CHST5 PRCP SPART MNDA LPCAT2 ROS1 CPPED1 GPSM2 MVD EMP1 CDC20 NCKAP1L LANCL3 ARHGAP35
GGT5 SURF4 ALG2 SLC44A1 MYO9B SHCBP1 KCNK6 ILRUN LRG1 F11R SLC29A4 RAB11FIP1 LBR GYS1 LAMC1 GPC1 LCP2 PUM2 PIK3AP1 ARL6IP1 TPMT SGK3 FMOD ATL3 SLC25A24
STRN LMBR1 TENT5C EFCAB14 CDC42EP4 WDR37 SYK LYST IRX3 SLC16A13 SNAI1 SLAIN2 LUZP1 SCAMP5 ULBP3 KANK2 DOK1 RASSF4 SLC36A1 KDM5B METTL9 ARHGAP18 BAZ2A EDIL3 DHRS9
ZWINT PNPLA3 TMT1A SLPI PANX1 TMT1B TACC3 GBE1 NSDHL CHI3L1 APOBEC3B TLR2 TMEM170B ITSN2 SNX10 ELOVL1 ZBTB44 LRCH1 HSP90B1 SLC38A1 ARHGEF17 SPTAN1 FCGR1A ECM1 BAG3
ZNF395 DICER1 STAT5A TMTC2 PECR PDIA6 MFAP3 SPAG5 PKM CCDC6 DNAJB2 RAB1A ATP11A CD300A NFRKB TK1 AP1M1 GCA GNAQ CD300LB NOTCH2 MBOAT7 LSP1 ICAM1 SERINC2
PRC1 SCYL2 SDCBP MS4A7 GABRA4 NECTIN1 ETNK1 UHRF1 RGS12 ZFC3H1 MELTF ADRB2 CYSLTR1 HSD17B4 KDM3B CCDC88A MPO SLC6A6 SLC39A7 MAPK6 ABCA1 TMSB4X PTOV1 GRIN3B CLOCK
PTBP3 TMEM65 PLXND1 TMEM64 USP24 IL24 ZNF654 PHTF2 CALR FAM32A SULF2 BNIP3L GTSE1 MMP9 SERPINI1 CCNG2 ANXA1 ST3GAL6 SLC5A3 ACVRL1 KCNN4 SNX30 SPTSSA GNA15 EFNA3
ACAP2 LITAF CALM3 PLOD1 FBP1 MINDY2 PREB CEP350 RAB27A GAS2L1 POLR2A TRERF1 C1QTNF1 ST3GAL2 SORT1 RAB20 TRIP12 CABIN1 TRPV2 ATXN1 PTGER4 PPIB ACSL3 KLK1 TNRC6A
ARPC5 ADAM10 PLA2G15 SYT12 RRAGD HAVCR2 NDFIP1 FAM135B EYA3 TSPAN14 SIGLEC6 SRGN PGRMC2 FDFT1 CTNNA1 SHISA2 STK17B DENND4A PAIP2 PHACTR1 SNX24 SSH2 BTG1 NFIL3 SLC35F5
SEC24D NAV3 PRRG2 NFE2 SLC38A12 DCPS HSPA5 ROCK2 PON2 HIPK1 PRMT2 LPCAT3 VSIG4 CPNE2 SMTN PTPN12 LASP1 KCNN2 CCDC9B SEMA6C SYPL1 MMAB DLGAP5 TOX4 HIVEP1
RNF138 HELZ ALCAM ABTB2 CKS2 PPP2R1B LRRC8C DAZAP2 SYNJ1 KIF14 SLC35F1 TBC1D3G CERCAM ATP6V1C1 GABRB3 MILR1 ERO1A GLO1 MYDGF TENT5A UTP3 GPR183 ZNF554 RNASE1 PRKCB
RASSF3 TFRC ACO1 TRIM24 DIP2B IQGAP1 BMP2K PRSS12 ZNF217 LMBRD1 TUBB4B IL4R HPS3 ENPP2 GLUL OTULINL ERC2 LPAR5 PTX3 RESF1 APLP2 ADD3 CORO2A SEC31A SCUBE1
SEMA4B C3AR1 MLXIP PRRG4 CADM4 FKBP2 TIMP2 FNDC3B RHEX PLIN3 SLC25A1 SYNPO2 SPTBN1 PFKFB4 EIF2AK1 SQLE RALB HOMER2 PGAM4 GAREM1 TIPE1 AZU1 HOOK3 GSN SLC9A7
HACD3 ESPN EHD1 USP32 SH3D19 SERINC1 IQSEC1 ATP8B3 IGFBP4 RCOR1 TEX2 PHLDA1 MYO9A VCL TLR4 MTF2 IRAK3 HADHB PGM3 OSTF1 SLC39A10 SIMC1 HMGCS1 TNFRSF1A ACSS2
C5orf15 PGM2 PPP1R3G FKBP5 ATRN PPP1R9B TUBA1A INSIG1 CYP4F22 BMP8B TRAPPC8 IFNGR1 ADD1 ZNF106 TMEM243 S1PR3 LYN CSTB TMEM71 NTAN1 RAB38 GBP2 HS3ST1 CYTIP SLCO4C1
APAF1 TRAM2 WDR26 FADS2 AFF1 PIK3C2A AP1S3 ARRB1 CDKN3 CDC25B PTMS DDX3Y PDIA4 IREB2 HHLA2 GSK3B GPR85 DRAM1 ATP6V1C2 VPS26A MYO1F AIG1 ELOF1 LIN54 DMXL2
RREB1 SLFN11 HOMER3 TMF1 F3 NUSAP1 ABHD2 MTFR1 STON1 ANXA8L1 MCOLN2 ZDHHC3 GMFG SUCNR1 LMO7 OPA3 CTSB C6orf120 TBC1D2B PRTN3 LTN1 CCNA1 PDE1B LDHA ANLN
SPON2 HAL CHST12 ATP13A3 DEPDC1B RNASE2 INAVA HEXIM1 DBI TSHZ1 ABHD17B CAP1 MYCL AGO1 OPRK1 EDEM3 RRBP1 PLCL2 CFLAR ATP11B TJP2 SLC36A4 MRTFA FAM168A SOAT2
DENND1B MTMR4 CCSAP SLC12A6 ASPM COPB2 TWF1 VCP PIM2 VDAC3 MOGAT1 N4BP2L1 PTPRJ SLC10A7 TMEM63B FDPS POMT1 ANTXR2 PTAFR OSBPL5 STAC3 IRS2 SEC24C GGA2 CHD3
HRH4 MAP3K1 UBXN7 SIRPB1 NETO2 ANKS1A WNT7B BHLHE40 B3GNT5 SLC27A1 RNF24 GLIPR1 PDK3 NDRG3 YY1 ITGAM REL RAB7B WT1 RUNX1 NPC2 HMGB3 MALT1 MTPN RXFP1
USP28 TBC1D30 PPARA DIRAS1 RASSF2 TBC1D1 MYLIP SHOC2 ENTPD7 NUDT19 PDLIM2 RASGRP4 MAP2K1 PTGS1 APBB1IP LRRC58 JMJD1C WDFY1 AP5B1 NPEPPS CALCOCO1 CLEC10A INHBA PRKAR2B PLEC
AHNAK GDF11 CLPB PLB1 CNOT8 KLHL36 PRKD2 PECAM1 CITED2 LFNG MAP3K3 EIF4E2 ZDHHC20 TJP3 FBXO34 RRAGB CUL3 CAPN1 HYAL2
